# BRD-K65716211

Organism: Homo sapiens
Source: Harmonizome dataset LINCS L1000 CMAP Chemical Perturbation Consensus Signatures
Set type: small molecule perturbation
Association: gene-small molecule associations by differential expression of gene following small molecule perturbation
Measurement: gene expression by L1000 assay

Increased expression (7):
FGFR2, MAT2A, CYP2C18, SPART, ALDOA, ITFG1, TOR1A

Decreased expression (18):
TRIM2, TMLHE, SOX10, PNKP, MTNR1A, METTL25B, DSCAM, TMEM156, MOBP, MOG, ADGRB3, KIAA0408, FAF1, CCL15, NOX1, CHRNA5, KIF1A, GALT
